# Sensing Cytosolic Fragments Cgas GSE100102 1

Organism: Mus musculus
Source: Enrichr library RNAseq Automatic GEO Signatures Mouse
Set type: genes differentially expressed between conditions of a GEO RNA-seq study

Up-regulated or higher (250):
Acaca, Alg10, Alg6, Anapc5, Anp32e, Apobec3, Arhgap11a, Arhgap19, Arid5a, Armcx4, Aspm, Atad2, Rad54l, Aunip, Aurkb, Banf1, Bard1, BC030867, BC055324, Birc5, Brca1, Brca2, Bub1, Bub1b, C1galt1,
Cbx3, Ccna2, Ccnb1, Cdc20, Cdc45, Cdca4, Cdca5, Cdca8, Cdh10, Cdk1, Cdk2ap1, Cdk5rap2, Cdkn1b, Cenpe, Cenpf, Cenpi, Chek1, Chtf18, Cip2a, Ckap5, Clcn6, Clspn, Cnot1, Cnot6, Dck,
Dek, Depdc1a, Cit, Diaph3, Dnmt1, Dtl, Dynlt1b, E2f7, Ect2, Ercc6l, Eri1, Espl1, Exo1, Eya4, Ezh2, Fanca, Fancd2, Fanci, Fbxo5, Fen1, Fignl1, Fmr1, Foxm1, Gcnt1, Gcnt4,
Gjb2, Gm13237, Gm26992, Gm9531, Gnao1, Gprc5c, Gstcd, H2az1, H3f3a, Hirip3, Hmgb1, Hmgb3, Hmgn2, Hnrnpa1, Hnrnpdl, Hnrnpl, Hnrnpr, Idh2, Incenp, Rif1, Ints7, Iqgap3, Itpripl1, Jpt2, Kdm5c,
Kdm6a, Kif11, Kif14, Kif15, Kif18a, Kif18b, Kif20a, Kif20b, Kif22, Kif23, Kif2c, Kif4, Klf12, Klhdc8a, Knl1, Kntc1, Kpna2, Lama2, Lbr, Lig1, Lmnb1, Lpar2, Lrrc42, Macroh2a2, Mad2l1,
Mastl, Mcm10, Mcm3, Mcm5, Mcm6, Mcm7, Med14, Melk, Mertk, Mis18bp1, Mki67, Mllt3, Mms22l, Mpzl1, Msh2, Msi2, Myo9a, Nasp, Ncapd2, Ncapg, Ncapg2, Ncaph, Ndc80, Nek2, Nin,
Nono, Nr2f1, Nsd2, Nt5e, Nucks1, Nup107, Nup188, Nup43, Nup85, Nusap1, Osbpl3, Parp1, Pbdc1, Pbk, Pbrm1, Pclaf, Pcna, Peg10, Phf14, Pimreg, Pkp4, Plk1, Plk4, Pole, Prc1,
Prdx4, Prim1, Prps1, Prrg1, Ptgis, Racgap1, Rad18, Rad21, Rasal2, Rbbp4, Rbl1, Rbmx, Rfc4, Rfc5, Rnf220, Rpl10, Rpl9, Rrp1b, Runx3, Scx, Selenoh, Septin6, Sfpq, Sgo1, Sgo2a,
Shcbp1, Shmt1, Ska3, Slc29a1, Slc30a4, Slc38a4, Smc2, Smc4, Smchd1, Snrnp200, Snrpe, Snrpg, Spag5, Srsf3, Srsf7, Ssr1, Stag1, Stmn1, Supt16, Suv39h1, Tacc3, Tbx15, Tcof1, Tdg, Ticrr,
Tk1, Tlcd3a, Tmpo, Tnfaip8, Top2a, Topbp1, Tpx2, Traip, Trim37, Trip13, Trpv4, Ttk, Ttc3, Ube2c, Uhrf1, Usp1, Usp28, Blm, Vrk1, Wdhd1, Wdr62, Wee1, Rad51, Xrcc5, Zfp277

Down-regulated or lower (250):
Cd248, BC031181, Gng12, Tiparp, Cyp4a12b, Fgf13, Apcdd1, Gna11, Nqo1, Nrp1, Slc5a7, Serinc3, Arhgap24, Tmbim4, Osbpl5, Cadm1, Nucb1, P3h2, Grk5, Ccdc9b, Steap2, Tec, St3gal1, Nfe2l1, Pitx1,
Rab21, Polk, Gpr176, Cd81, Hoxc5, Bmp1, Ncoa4, Shox2, Lurap1l, Ubxn4, Aga, Dnaja4, Gns, Chmp3, Cnn1, Ano3, H13, Rsu1, Lrrc27, Dctn6, Alx3, Dstn, Tmem127, Antxr2, Irag1,
Pfkfb3, Ly6c1, Prnp, Pip4k2a, Galnt17, Cdkn2a, P2rx3, Pfkfb4, Ctsk, Tns3, Sema3c, Sncg, Pold4, Rpl39l, 4921524J17Rik, Myrf, Pcdhgb4, Spta1, Chmp1a, Fstl3, Nupr1, P4ha1, Lmod1, Crip2, Cyb5d2,
Grem2, Prss23, Septin9, Ergic1, Tax1bp3, Cavin3, Elmo2, Os9, Plekhb2, Hoxa9, Apol9a, Rnase4, Cox8a, Col4a5, Cgas, Cdkn1a, Cd53, Ston1, Col16a1, Acyp2, Impact, Rgs12, Wfs1, Pls3, Pla1a,
Id4, Tex264, Dynlt3, Atosa, Ddx3y, Oxr1, Ptk2b, Cck, Palld, Sipa1l2, Nid1, Fth1, Slc38a12, E2f6, Ptprz1, Plcl1, H2bc4, Gas2l1, Uhmk1, Gpnmb, Ctxnd1, H3c14, Slc6a8, Fgf2, Map1a,
Chid1, Serpinb7, Mxra7, Eif2s3y, Hoxd9, Mtus1, Tbx18, Tns1, Insig2, Lipa, Brpf3, Hexa, Pcdh7, Ccl2, St3gal2, Hoxa11, Homer3, Samd4, Trim56, Foxf2, Ccnd2, Parva, Iffo1, Lrrc32, Tgoln1,
Rock2, Cnrip1, Kank2, Man2a1, Tcn2, Hoxc6, Adra1b, Lgr6, Gaa, Lima1, Man2b2, Mpp1, Pbxip1, Large1, Slit3, Enpp5, Cflar, Dhrs9, Kitl, Cacna2d1, Tmbim1, Tspan17, Sidt2, Ica1l, Atp6v0e,
Scpep1, Insyn1, Hoxa10, Arhgef17, Zeb2, Npepps, Mcfd2, Kif5c, Timp3, Hoxd8, Phldb2, Brinp1, Pde4dip, Hoxc10, Sema6d, Ankrd40, Tsc22d1, Rassf8, En1, Psap, Ccn4, Msx2, Igfbp6, Nnmt, Aplp1,
S100a13, Mlh3, Efemp1, Yipf3, Nova2, Pmm1, Wnk1, Blcap, Gpc4, Mims2, Gdf11, Clcn7, Gsta4, Uty, Hoxd4, Lats2, Wnt5a, Golim4, Ctsb, Ccdc127, Olr1, Cdkn2b, Fbxo25, Galnt18, Pla2g7,
Myh11, Prepl, Mmp14, Dynll2, H2-T22, Rnd1, Kdm5d, Akap13, Slc48a1, Ly6a, Ppp2r5b, Nxn, Itm2b, Myl12b, Ccl7, Jag1, Golga4, Cask, Kidins220, Ptp4a3, Stox2, Zfand3, Arl5a, Itga7, Adk

Study: GSE100102
